Gene list: Adrb1 mutation, beta1-Gly389 mouse GSE11887 sample 1270
Species: Mus musculus
Database: Enrichr library Gene Perturbations from GEO
Study: GSE11887
Set type: genes differentially expressed after knockdown, knockout, mutation or overexpression of the named gene
Resource: http://www.ncbi.nlm.nih.gov/geo/

Up-regulated or higher (279):
1110046J04Rik, 130004C03, 2310016G11Rik, 2310030G06Rik, 2310061G22Rik, 2610028H24Rik, 2610028L16Rik, 2810043O03Rik, 2810427A07Rik, 2900052N01Rik, 4432414F05Rik, 4732423E21Rik, 4833412E19Rik, 4833441D16Rik, 4930542D17Rik, 4930595D18Rik, 4933408N05Rik, 5330406M23Rik, 5730407M17Rik, 5730409N24Rik, 5830400J07Rik, 5830411K21RIK, 5830427D02RIK, 5930436O19Rik, 6030487A22Rik,
6430537K16Rik, 6720403M19RIK, 6720477C19Rik, 7030407E18Rik, 9130004J05Rik, 9130009I01Rik, 9130009M17Rik, 9230110I02Rik, 9530006C21Rik, 9530029O12Rik, 9930031P18Rik, A130012E19Rik, A130088B03Rik, AA407107, AA407881, AA408213, AA409261, AA409368, AA415038, Abhd4, Acbd6, Ackr4, Ahnak2, AI593442, AI605517,
Akip1, Alas2, Alb, Aldh1a2, Alpk3, Amy1, Apod, Aqp4, Asns, Ass1, Atf5, Atg13, AU017263, AU019559, AU041474, AU042950, AW555355, B230213L16Rik, B430316J06Rik, B930025B16Rik, Bambi, BB211804, BC046401, Bmp2, Btg1,
C130015C19, C130051F05Rik, C130068B02Rik, C130075A20Rik, C3ar1, C430003N24Rik, C4b, C530025M09Rik, C78692, C79744, Carmil1, Cbr3, Ccl8, Cd248, Cd24a, Cd44, Cd52, Cd74, Cd79b, Cdo1, Cdv3, Cfap119, Chi3l1, Col1a1, Comtd1,
Crlf1, Ctnnal1, Cxcr6, D10Ertd709e, D130023J23RIK, D19Ertd409e, D230019N24Rik, D2Ertd93e, D530037H12Rik, D9Ertd306e, Dct, Dhx37, Dipk1b, Dnase1, Dph1, Dusp18, Dusp5, Efhd1, Egln3, Enkur, Ephx1, Eppk1, Fam53b, Fbxl16, Fhit,
Fhl1, Fig4, Fos, Fstl1, Furin, Fxyd5, Fzd2, Gas2l3, Gm10643, Gm19313, GM19773, Gm2590, Gm2a, Gm4432, Gm5785, Gm7788, Gpr153, Gpx3, Grin2c, Grina, Grk5, Gsta1, Gxylt2, H2-Ab1, H2-T22,
H2ac23, Hbb-b2, Heg1, Ifi27l2a, Ift70a1, Inafm2, Irf2, Irgm2, Itgb1bp1, Kcnq1ot1, Krt18, Lad1, Lgals3, Lkaaear1, Lman1l, LOC100504898, LOC553096, LOC75771, Lpar3, Lpxn, Lrrc52, Lrrc8a, Ltbp2, Maged2, Mansc1,
Meox1, Mex3d, Mfap5, MGC7817, Mgp, Mmp23, Morn2, Ms4a7, Msrb1, Mt2, Mthfd2, Mtss2, Mustn1, Mvb12a, Myl7, Myrip, Ndrg4, Nfil3, Nmrk2, Nubp1, Nudt4, Olfml3, P2ry6, Pabir2, Pacrg,
Pak3, Pamr1, Pclo, Pcolce, Pdlim2, Pdlim3, Pdpn, Pex39, Pgam1, Phka1, Phkg1, Pir, Pira1, Pla2g5, Popdc3, Ppbp, Ppil6, Ppy, Prg4, Pth1r, Rad51b, Retnla, Rfc3, Rgs2, Rpl39l,
Rpp25, Rps27l, Rtl3, Rtn4, S100a10, S100a11, S100a6, Serpina3n, Serpine2, Sfrp1, Sfrp2, Spp1, Sh3bgrl3, Sh3gl2, Shisa4, Siah2, Slc16a7, Slc17a7, Slc22a29, Slc2a1, Slc39a1, Slc51a, Smco1, Socs3, Sord,
Spata6l, Sprr1a, Tent5c, Tesc, Tgfb2, Timp1, Tmcc2, Tmem53, Tmprss13, Tppp3, Trim31, Tsacc, Tspyl5, Tuba1a, Tubb2b, Tubb5, Ube2l6, Ubxn6, Uchl1, Uxt, Vasn, Vat1, Vegfd, Vim, Ybx2,
Zfp105, Zfp628, Zfp647, Zswim1

Down-regulated or lower (321):
1600020E01Rik, 1700100M05Rik, 2010320M18Rik, 2310040G24Rik, 2310058N22Rik, 2810013P06Rik, 2810416G20Rik, 2900057H02Rik, 3110005L24Rik, 5033430I15Rik, 9230112J17Rik, A330023F24Rik, A530016L24Rik, Abat, Acad12, Acad8, Acad9, Acadm, Acads, Acadsb, Acadvl, Acat1, Acbd7, Acot1, Acta1,
Actr3b, Adamts1, Adhfe1, Agtr1a, Aifm1, Aldh1l2, Aldh4a1, Aldh6a1, Aldob, Anapc16, Angpt1, Ano10, Anp32e, Aplp2, Appl2, Aqp1, Arhgap9, Asb10, Asb14, Asb15, Asb5, Atpaf1, AW493563, AW549877, B230337E12Rik,
B330016D10Rik, B3galt2, Bcap29, Bcat2, Bckdha, Bdnf, Bex1, Bhlhb9, C330006P03Rik, Cacna1s, Cavin4, Ccdc117, Ccl11, Ccnl2, Cd163, Cd83, Cebpzos, Cep43, Cetn2, Chaserr, Chd6, Chordc1, Cish, Clk1, Coq2,
Cox6c, Cs, Scp2, Ctnnb1, Ahrr, D2hgdh, Dancr, Dbt, Decr1, Dgat2, Dhodh, Dhrs4, Dmac2l, Dmxl2, Dnai1, Dnaja1, Dnajb1, Dnajc28, Dnajc7, Doc2g, Dynll2, Echdc2, Echdc3, Echs1, Efemp1,
Egfl7, Egflam, Ehbp1, Eml2, Fah, Fam193b, Fbp2, Fbxo9, Fkbp3, Fnbp1l, Foxred1, Frem2, Fsaf1, Ftsj3, Fus, Gatd3a, Gbp10, Gbp6, Gcdh, Gchfr, Gcnt1, Gfm1, Ghitm, Gimap8, Glyr1,
Gm14288, Gm15972, Gm16793, Gm19277, Gm2897, Gm3373, Gm4596, Gnb3, Gnmt, Gpd1l, Gpsm1, Gt(ROSA)26Sor, Gypc, H2ac19, H2ac25, H3c14, Hadh, Hadha, Hes6, Higd1a, Hmcn1, Hmgn5, Hnrnpa2b1, Hnrnpdl, Hnrnph1,
Hnrnpm, Hsbp1l1, Hsdl2, Hspa1a, Hspa1b, Hspa8, Hspd1, Hsph1, Ice1, Ifrd1, Ift81, Igfbp3, Igip, Iigp1, Immt, Inppl1, Ivd, Jph2, Kbtbd3, Kcnip2, Kcnv2, Kdm3a, Kif26b, Klhdc1, Krt10,
Kyat3, Lamb3, Lamtor3, Ldhd, Lgals4, Lgi1, Lmcd1, Lmo2, Lmod3, LOC100045796, Lonrf1, Lrp11, Lrrc4b, Manba, Maob, Gck, Mat2a, Mcm8, Med20, Mettl25b, Mir17hg, Mirlet7d, Mmab, Mmut, Mrpl9,
Mrps25, Msrb2, Psap, Mtm1, Myh7, Mylk4, Myom2, Myzap, Nampt, Ndufs1, Neat1, Neb, Nexn, Nherf4, Nlrp10, Nnt, Nod1, Npm3-ps1, Tec, Nt5dc1, Ntsr2, Nudt16l1, Oat, Ogn, Orc5,
Pacsin3, Pah, Pank4, Pccb, Pcmtd2, Pdha1, Pex7, Pfkfb1, Phkb, Phlda1, Phyh, Phyhd1, Pik3ip1, Pkia, Plcd3, Plet1os, Plscr2, Plxnb1, Pmpca, Pnn, Polr2g, Ppil1, Ppip5k2, Ppm1j, Ppp1r15a,
Prkab2, Ptgr3, Lars1, Rab24, Rad17, Rbm20, Rcc1l, Rev1, Rgcc, Rhoq, Rida, Rnf14, Rsrp1, Sap30, Sema3g, Sesn1, Sgo2a, Sh2d4a, Sirt3, Slc25a16, Slc25a34, Slc25a38, Slc25a40, Slc35e2, Smco4,
Snai3, Snhg1, Spdyaos, Spryd4, Suclg2, Sult1a1, Sun3, Taf1a, Tcaim, Tcap, Tef, Tfpi, Tha1, Timm21, Timp4, Tmem14a, Tmem245, Tmod4, Tmtc1, Tmx1, Trap1, Trim39, Trub2, Tuba8, Tvp23b,
Uchl4, Ufd1, Ufl1, Upf3b, Upk3b, Usp54, Vegfa, Wif1, Xpo6, Ythdc1, Zc3h8, Zfand1, Zfand2a, Zfand4, Zfp326, Zfp445, Zfp51, Zfp654, Zfp958, Zfp963, Zscan26
